CPC001 HA1E 24H-ro 60-0175-10.0
Homo sapiens, Enrichr library LINCS L1000 Chem Pert

Set type: genes differentially expressed after treatment with a drug or compound
Resource: https://clue.io/

Up-regulated or higher (42):
YME1L1, DDX31, ARID4B, CXCR5, PHC1, NCR1, DTX2, HOOK2, ENPP1, BABAM2, BTBD7, BAG3, PPIE, TBC1D1, CDC14B, GOLGA2, HSPG2, PREPL, ARFGAP1, NPAS2, RPS6KB1, CRYGC, DYRK1B, COPS7B, INTS9,
ITGA8, TAF11, CRYGB, MLEC, CD4, CHAC1, HUNK, PLEKHH3, CDH3, KRT5, DBP, UBR7, CD3G, PGAM1, CALU, ALOX5AP, EID1

Down-regulated or lower (39):
ABHD2, AHNAK, APBA1, APC, APC2, ARMC9, ATF7IP, ATXN7L1, BCR, BRD4, CBLB, CD7, CEP135, CEP97, CLDN7, CPNE6, DHRS2, DPYD, ERC2, FANCI, GATA3, HGF, HOXA11, IKBKE, NQO2,
PHKB, PLXDC1, PLXNA1, PODXL, PTGS1, PTPRF, RFPL2, RPL18, SIKE1, SLC22A1, SLC38A6, SLC3A2, SRC, SSTR3
